Organism: Homo sapiens
Source: Enrichr library LINCS L1000 Chem Pert
Set type: genes differentially expressed after treatment with a drug or compound
Resource: https://clue.io/

Up-regulated or higher (43):
AAMDC, ABAT, ADGRG2, ADGRG6, AKR1B10, ASS1, AZGP1, BST2, BTG1, CCL5, CDIPT, CLGN, CPT1A, CTSA, CTSD, DEGS1, DHRS7, GAS2, GPX3, H1-2, H2AC6, HMOX1, IGFBP1, ITGB5, KYNU,
LAMP2, LIMS1, METRN, NQO1, PBX3, PDE10A, PDZD2, PDZK1IP1, RNF144A, SPRY1, SQSTM1, SRGN, TMEM45A, TSC22D1, TSC22D3, TXNDC9, VAT1, WT1

Down-regulated or lower (41):
- ATP1B1 (ATPase Na+/K+ transporting subunit beta 1)
- CA1 (carbonic anhydrase 1)
- CA2 (carbonic anhydrase 2)
- CDC20 (cell division cycle 20)
- CSF2RB (colony stimulating factor 2 receptor subunit beta)
- CXCL14 (C-X-C motif chemokine ligand 14)
- CXCL9 (C-X-C motif chemokine ligand 9)
- EIF2S1 (eukaryotic translation initiation factor 2 subunit alpha)
- EIF4A1 (eukaryotic translation initiation factor 4A1)
- EIF5 (eukaryotic translation initiation factor 5)
- ENO1 (enolase 1)
- ENPP2 (ectonucleotide pyrophosphatase/phosphodiesterase 2)
- F3 (coagulation factor III, tissue factor)
- FABP5 (fatty acid binding protein 5)
- FABP7 (fatty acid binding protein 7)
- HES1 (hes family bHLH transcription factor 1)
- HMGCS2 (3-hydroxy-3-methylglutaryl-CoA synthase 2)
- HSPD1 (heat shock protein family D (Hsp60) member 1)
- IFRD2 (interferon related developmental regulator 2)
- IRF8 (interferon regulatory factor 8)
- ITGA6 (integrin subunit alpha 6)
- KCTD12 (potassium channel tetramerization domain containing 12)
- LAP3 (leucine aminopeptidase 3)
- LMO4 (LIM domain only 4)
- LTF (lactotransferrin)
- LUM (lumican)
- ME2 (malic enzyme 2)
- MET (MET proto-oncogene, receptor tyrosine kinase)
- MMP12 (matrix metallopeptidase 12)
- PDLIM1 (PDZ and LIM domain 1)
- PLS1 (plastin 1)
- PNP (purine nucleoside phosphorylase)
- RCAN1 (regulator of calcineurin 1)
- SERPINA1 (serpin family A member 1)
- SRSF6 (serine and arginine rich splicing factor 6)
- STAG2 (STAG2 cohesin complex component)
- TAGLN2 (transgelin 2)
- TF (transferrin)
- TMEM47 (transmembrane protein 47)
- TNC (tenascin C)
- TRIM2 (tripartite motif containing 2)

Gene set: LJP008 HCC515 24H-sirolimus-10
